PIK3CA knockdown 96h PC3
Homo sapiens, Enrichr library L1000 Kinase and GPCR Perturbations

Set type: genes differentially expressed after knockdown, knockout, mutation or overexpression of the named gene
Resource: https://clue.io/

Up-regulated or higher (300):
AAK1, ABO, ACOT11, ADAMTS13, ADAMTSL4, ADGRF1, AGAP2, AKAP17A, ALPG, AMELY, ANXA2P3, AP5Z1, APBB2, ARAP1, ARHGEF15, ARVCF, ASCL3, ATAT1, ATP6V0A2, ATXN2L, AURKC, AVP, B3GALT1, BMP3, BMP8A,
BTN3A3, BTNL2, BTNL3, BTRC, C3orf36, C8orf44, CA5BP1, CACNA1F, CACNA1S, CACNB1, CACNB2, CAMK2A, CBLB, CBX2, CCDC28A, CCDC87, CCKAR, CCT8L2, CCZ1, CD101, CDKL5, CDX4, CHERP, CHRNA10, CHRNE,
CHST5, CNNM2, COPB1, CPNE6, CRYGD, CTIF, CXCR1, CYB5A, DAB1, DCHS2, DCLK2, DDN, DDR1-DT, DHDDS, DHX58, DKFZP434A062, DNAAF11, DNAH3, DNAJA4, DNM2, DUSP13B, DUX1, DUX4L8, E2F3, ECPAS,
EDA, EEF1G, EFR3B, EMX1, EPHB4, EXOSC7, FASTKD4, FBP2, FGF21, FGF6, FHOD1, FLJ20712, FOXE3, FOXH1, FOXL1, FSTL4, FUT5, GALE, GBX1, GGA3, GGTLC2, GIPR, GJB4, GLP1R, GPR21,
GPR63, GRIN1, GRIN2C, GTPBP1, H1-1, H2AC15, H2AC4, HECW1, HHIPL2, HHLA1, HINFP, HLA-DOA, HOXC11, HTR4, HUWE1, IBA57, IFIT2, IFNA10, IFNA17, IFNA6, IGHG1, IGKV4-1, IGLV1-40, IGLV4-60, IKBKG,
IKZF4, IL18BP, INE1, INTS15, IRF2BP1, JRK, KCNA2, KDM4A, KHDRBS2, KIF25, KIF5A, KIR2DL1, KIR2DL2, KIR3DL1, KLHL18, KLK14, KMT2D, KRCC1, KSR1, LAMA1, LARGE1, LCN2, LENEP, LILRP2, LIMK1,
LINC00260, LINC00574, LINC01565, LLGL1, LOC100130331, LOC100130741, LOC100505870, LOC100506571, LOC399491, LOC440792, LOC730227, LOC79999, LOXL3, LRCH4, LY6G6E, LYZL6, MADCAM1, MAP2K5, MAP3K10, MAPK8, MATN1, MCUB, MEF2D, MGAT3, MIER2,
MOCS3, MOS, MPP3, MYCNOS, MYOG, NAALADL1, NCR2, NEU3, NEUROD6, NFRKB, NMRK2, NOCT, NOP16, NOS1, NPFFR1, NPHP4, NPPA, NR3C1, NR6A1, NRL, NUDCD3, OGDHL, OPRL1, OR10C1, OR2H2,
OXLD1, P2RX6, PAX1, PBX2, PCDHA3, PCDHA5, PCDHB1, PDCD11, PHAF1, PHLDB1, PIK3C2B, PKNOX2, PLAAT2, PLAC4, PPIL2, PPY2P, PRKCG, PRMT2IP, PRR34, PSG4, RAP1GAP, RBM4, RCVRN, RECQL5, REEP2,
RGSL1, RHPN1-AS1, RPA4, RPL24, RPL7A, RPS14, RPS16, RPS4X, RSAD2, RXFP3, RXRB, SAMD14, SAMD4B, SARDH, SART3, SCIN, SCN4A, SCNN1G, SDHB, SDHD, SHARPIN, SIRT5, SLC16A8, SLC26A1, SLC28A1,
SLC5A5, SLIT3, SNAI1, SNRPC, SNU13, SP1, SP2, SPDEF, SQSTM1, ST3GAL4, SYNGR4, SYT12, TBC1D29P, TBR1, TBX10, TBX6, TCF20, TDRKH, TEC, TEX13B, THAP3, TLE3, TMSB10, TNPO2, TNRC6B,
TNXB, TOMM70, TPSG1, TRIM15, TRIM48, TTC22, TTLL5, TUB, USP22, USP7, VIPR2, VWA7, WDR3, WHR1, WNT1, WNT6, YY2, ZBTB44, ZBTB7A, ZC3H7B, ZIC4, ZNF212, ZNF324B, ZNF335, ZNF816

Down-regulated or lower (300):
COL19A1 H4C6 HIRIP3 ITGAE MCF2L2 HTR6 TIPARP KLF8 TTBK2 CENPC GRIA3 TTC12 MORC1 SNAP23 GCM2 RANBP1 AGPAT3 GLE1 PIGN VPS45 MAGEB4 HEXA-AS1 LRRTM4 MINDY2 HCG4B
RPS18 CDKL1 MAGEB3 TLR6 ADGB GABRG3 ACADSB EFCAB11 NPY2R ARHGAP11A SLC25A20 LINS1 MANEA VAMP4 BTC ARAF GRIK4 MRPS14 BAD TIGD6 LDHAL6B CCDC25 NOP14-AS1 FAM13C HFE
OCRL CEP97 ACOXL PCLAF FNTB XCR1 HNRNPA3P1 NAG18 SPACA1 RAD51B DCAF10 NPAT CALM2 MAGEC3 LOC441204 RPGRIP1L VPS16 DTWD1 KIAA0087 MPIG6B OSGIN2 MTHFD1 F2RL2 RNF14 TPTE
ABCF2 NR1H3 ELAC1 VWA8 LOC100507164 CERNA1 TLL2 CASS4 IER3 PAQR5 PLK4 RSBN1 SLC25A31 CEP104 TCP10L3 OR1A1 FBXO4 CBX5 DNM1L GPR6 MPL OLAH EXOC6B MSH3 HOXD1
RRP1B ERAP1 ZBTB33 FEM1B TAS2R9 DNAJC22 PKLR FABP2 IFNA2 ZNF174 DESI2 TSBP1 PDE12 ULK4 ARHGEF12 TRPM3 RFX3 HCN2 NMBR NIN TBL1Y KCNK13 TECTA COMMD4 TRBV10-2
ELOA2 ZNF407 B9D1 IGH BLCAP POU3F3 TSSC4 PGK2 LOC1720 DELEC1 ANKRD36BP2 CHAF1A RARS2 CYLC1 VN1R1 SPRYD7 CENPO ADAM17 ING4 TMCO1 USP49 STAMBPL1 CINP C10orf88 SCAND2P
PPARD CPLX2 EXOSC1 CDY1 CCDC121 AP4S1 PBOV1 EPOR AARS1 PRPS1L1 TSR3 KRT35 CHMP4A C2CD5 DHRS7 TLL1 MRPL19 RAB2A GABRA3 RAB9BP1 LRRC75B NF1 PAPOLB RNF6 IRGC
TNP2 SCRN3 GSTCD ADCY10 ZMYM6 MIA2 PRMT2 NECTIN1 ZNF442 CDH9 FAM224A S1PR2 ATXN7L3B EPB41L5 SUV39H1 CCDC93 USH2A PRR14L GPR85 AKAP6 LINC00837 NF2 EEA1 PRDM5 HABP4
PDE6B HIKESHI APH1B DDX4 UBC ZMYM5 SGPL1 SLC9A7 POLR1F AMELX RPA2 PRKN CYB5R1 PHLDA1 IFI35 TTTY2 BTBD7 SRBD1 ZNF234 DKFZP434C153 SPATA1 MTMR7 MR1 NDUFAF5 LAMB4
SRD5A3 BCAP29 DNAJC28 MOBP GINS3 DPPA4 PTGDR LATS1 LOC284244 RPL41 TUBGCP4 LOC100127886 XPO4 E2F1 DMC1 FAM204A RAB40A CDC25C OR3A2 ANKS1B BLZF1 MS4A5 ADRA1A NEK1 CYLC2
LOC57399 ZNF200 OR7A17 BACE1 EDDM3A CKLF ADAM5 NUCB2 CDH8 KRTAP1-3 SNTB2 RAG2 HCRTR1 PYHIN1 CLEC4E ZFP2 MFSD6 RAB28 NOL10 HIC1 SPA17 FOXM1 PTBP1 GP5 DENND2A
SP3P SMARCAL1 HTR7P1 ZNF239 PPIAL4A DAZL SOX30 GSG1 BIRC5 IFT54 ARSD TNKS ILK ASB1 GATA1 BPNT1 RCAN3 PTPN9 THG1L ZNF214 DTNB METTL16 NR2F6 HOXD3 TIMELESS
